Organism: Homo sapiens
Source: Enrichr library Sciplex Drug Perturbation Signatures 2025
Set type: genes differentially expressed after treatment with a drug or compound
Resource: https://jaspar.elixir.no/

Up-regulated or higher (498):
STK40, BBX, PITPNC1, HNRNPLL, MORC3, GAPDH, SLC20A1, EXOC4, DIAPH3, CALR, SIMC1, ZNF260, TYK2, ZC3HAV1, RPS23, VARS1, UBAC1, GTF3C2, SLC16A1, SEC63, KEL, ZER1, ABCC1, PHB1, BMAL2,
SUPT3H, TTC7A, DYNC2I2, SPIDR, TSPAN5, TRAPPC9, HIPK2, ERCC1, MACO1, DPY19L3, NPM1, EPAS1, BICD1, SMG1, FDXR, ABL1, ENTPD4, CCT3, AP3M1, GPHN, SEM1, THOC2, FTL, UVRAG, MGST1,
COPB1, COA7, EIF2A, CSK, NUP62, CSTF3, EIF3A, THRB, LAPTM4B, MCM3, BCL2L1, RHD, CREG1, TXNIP, ZNF638, PDCD10, CYTH3, UBE2G2, VAC14, ARHGAP18, PRMT3, SLC19A1, CFH, ATL2, TMED9,
MAP4K3, PRKDC, PPIP5K2, TRPM7, RSL1D1, SRSF11, MPV17, BRD2, MYO9B, MSI2, ZC3H18, SRRM2, PRKCA, GEMIN5, DDX10, LBR, AK2, MRPS25, PPM1E, CALN1, TEC, TMEM245, TMEM156, CLEC16A, RPLP0,
DNAJC8, NIPBL, NRIP1, TENM1, LIMS1, PCDH9, SERPINE1, PDE7A, DNAJB14, SLC20A2, AGAP1, CUX1, TRAF3, TAPBP, RPL32, HM13, LARP1, LRCH3, TASOR2, HDAC4, DCP2, PDCD11, BABAM2, EPC1, SBF1,
PHF14, AGO3, ST3GAL2, KLHDC3, PRKAR1B, CENPP, SLA2, MAML3, EIF2B3, ARF1, ELP4, PON2, AMOTL1, PRAME, GPAT3, KHSRP, PTPRC, VSTM4, EEF1A1, TPGS2, ZMYM4, HECTD1, RPS2, TRAP1, CAMKMT,
MEIOB, RBM3, SACK1A, ZKSCAN1, ABCC4, EPB41, TRIM28, FTH1, UBE3C, SYCP2L, RAPGEF1, RBSN, RPS9, HNRNPF, CDKAL1, BMP1, RPSA, GDPD1, TBCK, FKBP5, SMAD2, STX3, COMT, AARS1, TBC1D14,
MICU1, EZR, MACC1, CHST11, ZBTB20, SLC25A33, TSC22D4, RPS27A, SCMH1, VHL, NACA, DMD, IMMP2L, SSR2, BDP1, XPR1, TNFRSF1B, CPED1, AKAP12, IL12RB2, PMEPA1, EIF3I, HIP1, ATF6, NEMF,
CNKSR3, SASH1, NALF1, LRRC4B, WDR43, ITGA5, TRPS1, ASAP2, ATF7IP2, ZBTB38, RANBP1, MARCHF8, NKTR, SF3A3, DSN1, SMARCC1, CFAP97, PER1, CPM, WDR73, DLK1, KHDRBS1, SOX5, WDR82, AUP1,
MED13, CARM1, CLNS1A, ZMYND8, ADGRE2, DSTYK, ABL2, UTP20, PLEKHA2, GPBP1, SNX27, MRPS15, ATM, PRDX1, ICE2, HDHD3, ZNF33B, ALDH1A2, SLC6A6, MRPL13, ERP44, NDUFB9, DIP2B, DYNC1I2, SIK2,
SEC24A, INTS9, RPL37, REXO2, SRSF4, PIP4K2B, POLR1A, ABTB2, IL6ST, TNRC6A, ALOX5, CBFA2T2, LYRM4, UTP14A, QPRT, TSEN2, RPL6, PCBD2, ZZZ3, RPS19, SNX8, PPA1, RFWD3, ARHGAP24, OST4,
APBA2, RBBP6, TUBB6, ATRX, UBE2B, ZNF609, ERCC3, GMDS, TAF3, TBL1X, BTRC, TMEM164, SND1, YDJC, RALA, USP49, ANGPTL4, CCDC6, HERC2, EVI5, DDB1, TIMP1, DGKH, RCSD1, WDR33,
BZW2, ZNF106, RAB3GAP2, SPATS2, XPO5, MAP2K1, RRAS2, TOP1, CCDC92, CWC15, HBG2, DCAF17, BLVRB, ATXN7L1, KCNQ5, SMCHD1, IARS1, MTDH, PPHLN1, PPP1R12B, PIK3CB, WEE1, PRPF3, FLT1, CDIN1,
TMEM120B, FAM13A, RAI14, GPATCH4, PLEKHA8, PRKCI, OGFOD1, CHD8, CLIP2, TEAD1, MFSD12, RAB4A, TYW1, AGO1, MAP4K4, CCNH, RPLP2, SNRPA, ZNFX1, ABCA8, UBAP2, ST6GAL1, RNF217, RNF213, CHD4,
RPS8, MPC2, RANBP2, NT5DC3, ELP3, DOCK8, MGAT5, MYO19, XPO6, AGO2, RPS12, PARD3, NR6A1, RNASE3, ZCCHC17, PCM1, KDM4C, AHCYL1, RNF149, RBM33, SCFD2, KLF9, GAN, FARS2, KTN1,
SNRPE, CHPT1, PAN3, THADA, PCCA, PRDX5, PPM1F, EDEM2, HS2ST1, ARB2A, KDM7A, RPS6KC1, MICAL3, LOXL2, STIM1, ACTR3C, NBAS, MFHAS1, EIF4G3, SPC25, DCTN2, HUWE1, SRRM1, COMMD10, BOP1,
EEF2, SEPTIN9, RPL5, ZNF207, TMSB10, MRPS21, UBXN2A, AKR1A1, KIF13A, TPST2, ILF3, PRKACB, TRNAU1AP, GMEB1, ASCC3, RABGAP1L, KIF13B, RHOH, METTL22, RPL7L1, TAF8, NPRL3, AGPAT3, HSPA8, PPP1R12A,
HMGA1, AHCTF1, HECW2, MDN1, MAML2, LYN, EIF3B, NUP42, CCNY, PPP2R5C, FER, TMEM123, YEATS4, AFF1, OLA1, MYO1D, KCNH5, MAP4, FAM117A, SLC25A43, YWHAZ, GPATCH8, ARID1A, SNRNP70, ACBD6,
SLC44A5, CTNNA1, DDX56, CASC3, TNFAIP8, DENND4C, GRTP1, CCND3, CDH12, PHACTR2, CARNMT1, ZDHHC14, NUP214, LYPLA1, PHRF1, CAP1, APTX, JARID2, MAPK1, LRPPRC, SMAP2, CDC42BPA, R3HDM1, PLAUR, ANK3,
PHF21A, ERBIN, RPL37A, ERI1, BAZ1B, ATP2A2, SUGCT, RALGAPA1, KCNK1, PTGES3, SNX9, TNIK, PEAK1, MRPS18A, POGLUT3, EHBP1, AOPEP, POLK, PCGF6, RPTOR, SRGN, SEC16A, NDUFS8

Down-regulated or lower (498):
ABHD2, ACAP2, ACIN1, ACSL3, ACSM3, ACSS2, ACTN4, ACTR2, ACTR3B, ADAM17, ADGRB3, ADGRV1, ADSS2, AFG2A, AHNAK, AKR1C2, ANO10, ANTXR2, APPBP2, ARFGEF1, ARHGAP11B, ARHGAP21, ARHGAP6, ARHGEF11, ARHGEF12,
ARHGEF3, ARID2, ARIH1, ARL15, ARL5A, ASF1B, ASPM, ATAD5, ATG10, ATP13A3, ATP1B3, ATP2A3, ATP5F1B, ATP6V0A1, ATXN7, BCOR, BLTP3A, BMPR1A, BMPR2, BRAF, BTBD7, CA8, CALU, CAMK2G, CANX,
CAPN7, CASS4, CBFA2T3, CBL, CCDC88C, CCDC91, CCM2, CCNI, CD44, CD46, CDC14A, CDCA2, CDCP1, CELF2, CEP295, CFAP161, CHD1, CHORDC1, CLASP1, CLASP2, CLIC4, CLTCL1, CNOT10, CNOT2, CNOT4,
CNTNAP2, COG5, COLGALT2, COPA, CR1L, CRADD, CREB5, CRLF3, CSNK2A2, CTDSPL, CTDSPL2, CTSH, CXXC5, DAPK1, DCAF10, DCHS2, DDX50, DENND1A, DGLUCY, DHDDS, DHRS3, DIAPH1, DLG1, DLGAP3, DLGAP4,
DLGAP5, DNAJC11, DNAJC5, DNAJC6, DNM1, DOCK11, DOCK2, DOK7, DPP8, DPP9, DSG2, ECPAS, EFTUD2, EGLN1, EGR1, EIF2S2, EIF4G1, EIF4G2, EIF5B, ELL, ELOF1, ELOVL5, EML4, ENO1, ENPP3,
EP400, EPHB6, EPRS1, EPS15, ETFA, EZH2, FAF1, FAF2, FAM178B, FAM222B, FAR1, FBXL13, FBXL2, FBXO11, FBXO34, FBXO42, FDFT1, FDPS, FLNA, FLNB, FNDC3A, FNDC3B, FOXK2, FYB1, GARRE1,
GART, GATA2, GBE1, GCLM, GFPT1, GLUL, GMCL1, GMPR, GNA12, GNAS, GNGT1, GNPDA1, GOLGA4, GOLGB1, GRAP2, GSE1, GSK3B, GSTO1, H3C4, HBE1, HBG1, HDAC1, HDLBP, HEATR1, HERC1,
HIVEP1, HMGB1, HMGCS1, HMGXB4, HP1BP3, HSP90AA1, HSP90AB1, HSP90B1, HSPB1, HSPG2, IGF1R, IGF2BP1, IGF2BP3, IGFBP4, IKZF1, IL10RB, INSIG1, INTS2, IPO9, JMJD1C, KANSL1, KARS1, KAT6A, KAZN, KCMF1,
KCTD20, KDM4B, KDM5A, KDM5B, KIAA2013, KIF2C, KLHL22, KMT2A, KMT2E, KMT5B, KNL1, KPNA4, KPNB1, KRT18, KRT19, KRT8, L2HGDH, LAPTM5, LETMD1, LMAN1, LMBRD1, LMNB1, LNPK, LOC112694756, LONP1,
LPIN1, LRBA, LRRC61, LUC7L, LUZP1, LZIC, MACF1, MAD1L1, MAN1A1, MAN1A2, MAP1B, MAP3K20, MAST2, MAZ, MCU, MDH2, MDM2, MED12, MED13L, MED15, MEF2C, METTL16, MFGE8, MINDY2, MOB1B,
MOB3B, MORF4L2, MROH1, MSMO1, MSN, MTHFD1L, MTMR14, MUSK, MYB, MYL6, NAP1L1, NAP1L4, NARS2, NAV1, NCKAP1, NDC1, NDUFS4, NEDD4, NEK1, NFAT5, NFIA, NLRP1, NMU, NPEPPS, NPLOC4,
NUDT3, NUMB, NUP107, NUP133, NUP54, OCIAD1, ODF2, OGA, OTUD7B, OXCT1, P4HA1, P4HB, PA2G4, PABPC1, PACS1, PBK, PCED1B, PDIA6, PELI1, PHIP, PI4KB, PIAS2, PICALM, PKM, PKP4,
PLCD1, PLCL1, PLIN4, PLOD1, PNISR, POGZ, POLA2, POU2F1, PPA2, PPARD, PPIB, PPIG, PPM1B, PPP2R2A, PPP4R1, PRCC, PRDM2, PRELID2, PRKAR2B, PRKCB, PRKRIP1, PROC, PRPF40A, PSMD1, PSMD11,
PSMD2, PSMD6, PSPC1, PTBP2, PTGES2, PTPN12, PTPRB, QRICH1, RAB27A, RAB3GAP1, RACK1, RAD9A, RAN, RAP1B, RAPGEF2, RASSF3, RBBP4, RBM39, RBM6, RBMX, RBPJ, RC3H1, RCC1L, RELN, RERE,
RHAG, RHBDD1, RHBDD2, RHOBTB3, RILPL1, RLF, RNGTT, RPS6KA5, RREB1, RSF1, RTF1, RUFY2, SACS, SBNO1, SCARB1, SCD, SEC11A, SEC61A1, SELENOI, SEPTIN6, SERBP1, SERPINB6, SET, SETD2, SFXN5,
SHTN1, SLC22A4, SLC25A1, SLC25A12, SLC25A21, SLC25A37, SLC2A3, SLC31A1, SLC7A11, SLC9A1, SLF2, SMAD3, SMC1A, SMC4, SMYD3, SNX29, SORCS1, SOX6, SPATA17, SPPL3, SPTBN1, SPTY2D1, SQLE, SQSTM1, SRBD1,
SREK1, SRPK2, SS18L1, SSBP2, SSBP3, STAG2, STAT3, STAT5B, STIP1, STRBP, STT3B, STXBP5, SUCLG2, SUGP1, SUPT6H, TAF15, TAF2, TAGLN2, TAOK1, TAOK3, TBC1D20, TCF25, TET1, TFB1M, TFF1,
THSD4, TIAM2, TLK1, TMCC1, TMEM116, TMEM131L, TMEM135, TMEM87B, TNRC6B, TOP2B, TOPBP1, TPI1, TPM3, TRAPPC10, TRIM24, TSPAN14, TTF2, TUBD1, U2SURP, UBA2, UBA6, UBB, UBC, UBE2R2, UBE3A,
UBE4B, UBR4, UBR5, UNKL, USP32, USP34, USP47, USP48, USP6NL, VAPA, VDAC2, VEPH1, VIM, VIRMA, VMP1, VPS13D, VPS29, VPS35L, VPS45, VPS53, VRK1, WAC, WARS1, WASF2, WNK1,
WSB1, XPC, XPO1, XPOT, XRRA1, YARS1, YES1, YTHDF2, YWHAB, ZC3H3, ZCCHC10, ZEB2, ZFAND3, ZFPM2, ZFX, ZNF3, ZNF367, ZNF621, ZNF644, ZNF652, ZNF789, ZSCAN5A, ZSWIM6

Gene list: K562 TRIAMCINOLONE ACETONIDE 100NM 24H
